Organism: Homo sapiens
Source: Harmonizome dataset NIBR DRUG-seq U2OS MoA Box Gene Expression Profiles
Set type: drug perturbation
Association: gene-drug perturbation associations by differential expression of gene following drug perturbation
Measurement: gene expression by RNA-seq

Increased expression (1267):
UBC, TMSB10, EIF1, CRCT1, TMBIM6, MT1E, RSL24D1, RPL4, SLC3A2, AVPI1, OSER1, RPL19, DDIT4, TIMP1, NFKBIA, EEF1D, SERTAD1, ID3, RPS4X, GSTP1, RPL12, RACK1, RPL32, MT2A, RPL37,
RPS8, VIM, PHLDA2, UPP1, ATP6V0B, RPL9, CITED2, RPL7, SERF2, PFN1, TPT1, RPL15, CD63, COX6A1, EIF4A3, MYL12B, FBL, PUF60, OCIAD2, NBEAL1, RPL7A, CLIC1, ATF4, RPS2, RPL23,
FTH1, RPL26, NME1-NME2, RPL38, RPS13, RPS6, MT1X, NR4A2, PRR9, ACTG1, EEF1B2, RPL8, RNF114, RPS3A, PFDN5, PFDN2, MYC, PLAUR, RPL29, GADD45A, SLC2A1, FOSB, RNASE1, RPLP1, RPL13A,
RPS9, NPPC, RPL31, RPS24, PSMB3, RPL35, PTRH2, RPL3, EIF3K, COX6B1, PSMB4, PRDX5, SLC25A5, ID1, MRPL13, CCT4, UBA52, RPS19, PPP3CA, RPL35A, RPL22, CREB5, ZNF207, PIM3, TNFRSF12A,
FTL, EIF3D, RPLP2, SNX5, RPL36, AEN, RPSA, S100A10, MAP1LC3B2, RPS18, UBB, DUSP2, CDPF1, DCDC2C, ARC, SAP18, TUBB2A, NME1, RPS23, PLK3, SLC2A3, DUSP12, PPIB, TAGLN2, RPL5,
ATP5MC2, TAGLN, AIMP2, BRD2, PPIF, SLC25A3, PPP1R15A, ITM2C, UBALD2, CSNK2B, RPS20, YBX3, TNFAIP3, LDHA, DNAJB1, SELENOW, TM4SF1, KRT17, TOMM5, S100A2, EIF3L, RPS7, SPINK1, MDH2, TRMT112,
RPL27A, HSPA6, COX5A, POTEF, BTN3A3, FAU, RPL22L1, MAFF, CXCL8, BHLHE40, JMJD6, LOC102724023, PSMA7, NDUFB9, GPX4, BAG1, RPS10, NACA, RPS15, RAB11A, EEF1A1, NOP10, GADD45B, CD44, ATG101,
HSP90AB1, RPS5, HNRNPF, CUTA, DNAJA1, RPL14, RANBP1, SSR3, PTP4A1, NOP16, CENPN, CREBRF, XAGE1A, HSPA1A, JUN, RPS27A, TMA7, SNU13, GGT1, EIF3H, RBM4, RPS12, NDRG1, CEP76, RPL27,
CBX4, RPL41, MYL12A, GAPDH, GMNN, COX4I1, TPM2, PSMB1, PELO, SH3BGRL3, RPL18A, CCND2, AHCY, PABPC1, CD59, POLR1D, NQO1, UXT, NDUFAB1, PEA15, TOMM20, COPRS, NDUFB4, IMP4, PSMB7,
KLHL11, SOD2, RPL23A, YWHAB, ATP5MC3, UBE2D3, HLA-A, DDOST, CIAO2B, DERL1, RPL28, LDHB, PPY, PCNA, SSR4, ATP5F1B, HRNR, B2M, LAMTOR5, ADM, SERPINE1, POLR2C, SNRPD3, HMOX1, BEST1,
DYNLL2, RPL6, ANXA2, CDV3, NUDT21, RNASEH2A, PNO1, STX3, RELT, ID2, ANKRD37, RPL18, SSR2, TKT, COX7A2L, ZNF593, RPS17, HIGD2A, HLA-B, EFNA1, RNF181, CSRNP1, VMA21, TMED3, BTG3,
PLEKHB2, ZFP36L1, PTTG1, EGFL7, NFKBIE, ATF3, RRAD, ABL2, PTPRK, SIKE1, NRBP1, MIMS1, MYLIP, S100A6, ZFAND2A, PSMB2, ADRM1, C5orf46, SLC25A21, RAB5IF, EIF3M, ELOC, NR1D1, RPP21, NOP53,
CCL3, RSRC2, GSTO1, BUB3, NOL7, MRPS15, IRF2BP2, FN1, HOOK2, CEBPB, ISG15, NDUFA6, SLIRP, RPL30, SLC38A1, ERO1B, PPIH, DSEL, DDX5, HLA-E, EMP3, SRI, RPL11, BTG1, MRPL21,
CNBP, ATP5PD, CHCHD2, BUD31, RPL17-C18orf32, COA6, KRT18, ZNF622, MRPL32, ZNRD2, COX7C, PYCR1, SMAGP, NDUFA12, AUP1, CKS2, RPS21, SRP72, ATP5F1C, MZT2B, NDUFS5, UCK2, CTSC, NEURL3, ZFAND5,
SNRPF, PSMA2, NDUFC2, HEY1, MRPL54, SNAI1, UQCRH, RPL39, MAP2K3, LSM3, IER5, RPL34, FOS, RHOC, PPP1R14B, PCMT1, LGALS3, S100A9, PSMD2, NDUFB11, ELOB, KPNA2, PSMD7, ARF4, HNRNPA1,
RND1, BAG3, SUPT4H1, KLHL24, EIF4B, RYBP, GNG12, SZRD1, NUPR1, PHB2, NDUFB8, SUB1, MSX2, NCS1, ASNS, BYSL, CD164, PTBP1, GADD45GIP1, RGS16, TRIB1, VASP, DSTN, CYSTM1, ZNF90,
SESN2, HSBP1, WDR45B, GET3, NANS, PRDX4, PA2G4, ID4, KISS1, SFTPA2, ADIPOR1, TENT5C, TXNL1, MAFG, DAGLB, NXF1, FOSL1, GABARAP, NDUFS3, DEPP1, NXT1, TP53RK, EMC3, PSME2, CCL3L1,
ZNF574, RPL36A-HNRNPH2, MSX1, CLIC4, FERMT2, B4GALT3, MMADHC, SDHB, STK17A, SMIM26, AFMID, ANKRD1, EIF3F, SQLE, HCFC1R1, APH1A, HMGA1, EMD, DGKI, SRSF3, MAD2L1BP, MICA, CARD19, HEBP2, HBEGF,
NDUFAF2, CEBPG, MMP3, YRDC, ING1, CCT3, TXNRD2, ZPR1, UFD1, AURKAIP1, MAP1LC3B, BID, CCNI, PRMT1, IRF1, RGS3, NFIL3, RND3, GLRX, URGCP-MRPS24, FRMD6, TMEM256, PLEKHO2, PBDC1, ZFP36,
COPS3, NPM1, GABARAPL1, RAB10, GDF15, RPS27, POLR2G, NPC2, S100A11, CCL26, CACYBP, ARF1, PSMA5, UTP4, KLF11, RSRP1, NEDD9, KLF5, TEAD4, NPM3, DUSP7, DEDD2, PSMB6, BRIX1, UQCRFS1,
SLC25A33, RGCC, CA2, ATG12, MRPL51, NOCT, NIFK, PTGS2, TMEM11, DDIT3, UBIAD1, EXOSC5, DDTL, ERGIC3, PABPC4, CCT5, APEX1, PQBP1, TRAF4, FGF1, NACA2, CTTN, SNRPD2, HMGCS1, SYPL1,
LTBR, ZNF394, CDK7, DBI, UFM1, VAT1, MTCH2, NASP, FLNC, MOGAT1, CKS1B, FLCN, RGS2, REV3L, CMC2, KCNH8, PCBP2, HSPA9, GLIPR1, ATP6V1G1, NDUFC1, PLIN2, GHITM, AK2, MFAP5,
COX7B, HLA-C, HBA2, MMP10, ZNF787, SEC61G, RBM39, BMP2, CTDNEP1, USP36, ERP29, MAP3K8, GNB2, RPS26, PDCD5, SPCS3, RPL36AL, PSMC4, HNRNPC, CXCL3, ATP6V0E1, SLAMF9, N4BP3, MZT2A, MYO5B,
PCID2, SLC30A1, UBE2N, ZNF57, DUSP5, SKP1, PSME1, MRPL41, PMAIP1, COX6C, ERO1A, BBC3, CENPW, PTS, CAMK2N1, GPN1, MEX3B, EMC4, HSPA8, ZNF703, FOXC1, TMED1, DNAJB9, MT1H, CCT2,
BNIP3, DPH3, SELENOM, CDC42EP3, DUSP14, DAND5, LRATD1, SAR1A, ZNF296, RAN, ARL4A, ZMAT5, UNCX, NKX2-5, PPP1R2, RNF4, VTA1, SERP1, RIPK2, BLVRB, MPC2, SIX2, VEGFA, NOB1, PDHB,
PCDH8, MXRA8, PSMA3, SGK1, SF3B2, FAM241B, GRPEL2, BCL6, MRPS30, ALKBH5, SGMS1, CSF2, C19orf53, EIF4A2, PEBP1, OAZ1, RPA3, CCDC86, SDR42E2, BLVRA, TUBA1A, LONP1, GTF2B, WSB1, ATP5PB,
PSMC2, NOSIP, POLR2H, KHDRBS3, PTHLH, FAM162A, CCN3, CBLL1, MCFD2, MRPS16, RPL10L, POMP, SOD1, EEF1AKMT4, MFSD2B, SLC2A14, PAGE2, CWC15, POLE3, SEC61B, ATP5MG, TNFSF9, PSMD14, CERS2, CFAP20,
STX11, IL1A, KLHL21, NDUFB6, MSANTD3, NEDD4L, SPHK1, PTGFR, COQ10B, TAF1D, DAZAP2, DUSP10, GPR3, BOLA3, MRPL15, UBL5, CCNE1, LRRC59, CCNL1, KPNA4, PLK2, KCMF1, RNF19B, MTHFD2, RPL26L1,
CCNQ, GTF2A2, ARF6, CTSB, TUBB2B, ARID5A, ATG3, PER1, FAM53C, PROCR, LIMK2, EXT1, TNF, YIF1A, HNRNPDL, PPP2CB, ADIPOR2, MED21, NLE1, ZNF263, TOLLIP, UROD, OTUB1, CYTH2, OLIG2,
SMIM13, TIMM50, BCL7B, NAXE, IL33R, STARD4, SIAH2, CCL20, PNRC1, DCAF12, LEPROTL1, WDR47, MRPL47, HINT1, RORA, ELL2, SPRY2, ATP5MF, MSMO1, RHOB, NUDT4, UBE2A, ATP6V1D, RPF1, NSA2,
SLC20A2, VDAC2, HSPA1B, ANKRD10, DRAP1, SERTAD2, LSM12, CCDC50, EPHA2, WBP11, CNIH4, PDS5A, ATP5IF1, GATAD2A, NPPB, SLC6A6, VGLL3, CPEB2, PELI1, C11orf96, HPCAL1, GRPEL1, PPA1, BZW1, SLC25A6,
CORO7-PAM16, RBM27, CT45A8, TMEM33, RIOK2, SRF, PXDC1, RPS25, PTX3, ZNF669, CSRP1, DDX56, MRPL35, NOAZFP, AIMP1, NFKBIL1, OAZ2, SLC2A4RG, SLC25A39, CCDC85B, SAP30, IL11, ERCC1, GRWD1, VKORC1,
INSIG1, KCNMA1, CERS6, SMN2, DYNC1LI1, RPL21, CHIC2, GPR137B, PAGE2B, KLF10, INHBA, RNF38, CREG1, ZNF410, C11orf68, KLHL15, CCT8, RPS15A, RHOA, RNASE7, EIF1AD, FUNDC2, LSM2, CDC42, SPSB1,
RUVBL2, ARL4D, NSFL1C, ZNF547, PLOD1, CDKN1C, BNIP1, BAK1, CDC42EP1, TXNDC17, SAT2, TMEM167B, MFSD2A, HSPA5, ILK, UBALD1, MED15, TOMM22, FBXO17, NR4A1, PDZD11, PRPF38B, PAICS, HCCS, ANXA1,
SNAPC2, GSR, SAA2, SLC25A25, RCL1, CLDND1, SH3BP4, NDUFV2, SQSTM1, RNF10, GPRC5A, NHSL2, UBFD1, SMOX, MRPS17, TUFT1, RPL10A, GDNF, RAMACL, MRPS2, KDELR1, COXFA4, PCGF1, TWSG1, ARL5B,
RAB5C, RPP40, TMEM14C, COTL1, PAPOLA, TIMM13, UBE2D1, UBE2M, CISD1, NR1D2, SINHCAF, RALA, ACOX2, LETM2, IFITM3, NOC4L, MYO18A, SERPINA1, CTR9, LDLR, RNF139, IP6K2, PDLIM2, EIF5A2, SOX9,
NFKBIB, TIPARP, SSBP1, LAPTM4A, SLC52A2, CAMLG, LRATD2, NAA20, TPM4, SLC22A15, PLP2, POLR1E, ULBP2, UBAP1, EGR4, RNF152, MMP9, EBNA1BP2, S100A13, TM2D3, SPNS1, BCL11B, IL23A, MRPL39, MRPL4,
RELB, ZBTB21, NAB2, LPXN, NUDT11, TMEM70, TLE5, RSL1D1, SDHD, ALKBH2, SUN1, NSMCE2, IER3, LGMN, C1QBP, EGR2, ITPRIP, SPTY2D1, FGF5, ERRFI1, PSMD4, ZNF473, LOC102724428, DDA1, NDUFA13,
EZR, RNASEK, DPH2, GTF2F2, COPE, ATRAID, VSTM1, ZNF433, EIF2B2, SUCLG1, RBM42, CD68, TRMT61A, LY6K, CATSPER1, ARHGEF2, SPANXB1, GFER, SLC19A2, URM1, ATP5PO, BCAR3, RFK, TXN2, MANBAL,
NUDT5, NIPAL4, NAA50, SLC5A6, RNF126, FBXO32, MRPS22, TENT5B, RPN2, BRD1, CCN2, MRPS35, SHARPIN, IER2, ZMYM5, TBX3, NOP58, PPM1D, WHRN, ZNF10, PITHD1, SELENOS, TATDN1, UBE2D2, CD55,
AK1, TCP1, MED26, CT45A10, FUBP1, C8orf82, MRPS26, SEMA7A, GSTM3, DOK5, SCAF4, DMKN, NFU1, TSR1, CDK1, AGO2, DNLZ, PSMD11, MKNK2, COX5B, SRRT, LAMTOR3, ATP6V1B2, GABARAPL2, EFNB1,
RBCK1, MRPL37, CTU1, FOXD1, PI4K2A, HYOU1, MKRN1, TLE1, BCAS2, RASSF1, MCTS1, VAPA, MXD1, ATP6V0C, UQCRB, HECTD1, TLE3, TMED7, COPS5, ZYX, PSMA6, TINAGL1, MDH1, TWNK, INSL4,
COBLL1, NDUFAF4, P4HB, KHDC4, TXNL4B, CALD1, SH3GL1, ABHD14B, KLF16, PUM3, STAT3, ARMCX1, DPM2, IDH3G, MED30, ATXN7L3, EMP1, THOC7, DGKE, SIAH1, SLC1A5, YJU2, BCL2A1, EPC1, SRP68,
UQCRHL, ZNF581, RAET1L, IL32, CDO1, HSPB8, DCAF13, SUCO, MTA1, GPRC5C, GRHPR, VGF, PPP1R3B, ARMC10, GRSF1, RBM22, VASN, TAF4B, WDR1, RAB7A, NRG1, FRG1, PMS1, YARS2, NAA30,
CA8, NELFA, TXNIP, SYNE1, CDC42EP4, EIF3G, SMIM29, SUGT1, CLEC1B, RPAIN, PDPK1, UBXN6, ZNF644, RBX1, KLF2, CCDC9, TMEM258, PRPF39, EXOSC1, RAB35, POLR3D, THAP1, IL24, SYNJ2BP-COX16, BOD1,
CD276, TGM2, FEM1C, GUK1, KANSL1, CAPZB, TMEM147, AHSA1, KAT5, DNAJA2, NME2, TNPO1, TSLIG2, EIF3J, CD274, PLAA, MFN2, DDX39A, MRPL18, GRB10, SPANXA1, DPY30, LAMTOR1, ESD, EFNA3,
ARPC4-TTLL3, TYMS, RFPL4A, HECA, PPP3R1, C3orf52, PSMA1, GNL2, REEP5, RTRAF, EIF3E, TIMM8A, LGALS1, MAPRE1, MAZ, WDR43, KDELR2, EAF1, UFC1, GABBR2, TMEM38B, KDM4C, SRPRB, ELOA, MEX3D,
MAFK, GLRX3, NOM1, SNRNP70, HSP90AA1, EMC8, HIPK1, PAM16, PPP1R42, NFKBIZ, JMY, CCDC59, PUS3, FKBP3, IL6R, GCH1, HAPLN3, DDAH2, GMFB, RNF138, CT83, THBS1, PGM2L1, PELI2, RAB11FIP5,
EMG1, G3BP2, C12orf57, HIKESHI, KIFC3, TTI2, CNIH1, YY1AP1, ALG3, WDR54, NUP93, RALY, USP12, SNAI2, TAX1BP3, ARG2, UBE2J1, ARID5B, DIPK2A, RRP8, GABPB1, ERH, ELOVL4, IRF8, RPF2,
ST3GAL1, SPTLC2, NPR2, ALDH9A1, GDPD5, ACTN1, MAPKAPK3, ZFR, NFYA, STARD5, PRRG1, IKZF5, FDPS, SURF4, TALDO1, MT1G, LY6E, CEBPZ, LYAR, RAPH1, PHLDA1, RBM18, BRMS1L, LRRC75A, SIN3A,
TOM1, UBE2T, RNF7, SAMD4B, HDIP1, CHD6, PAWR, EPS8, FRG2, STC1, ZNF569, ANAPC1, TMEM161B, RAB5A, NEK1, PRMT5, RIDA

Decreased expression (875):
FADD DTYMK TRAPPC1 NDUFAF8 DHRS2 OXLD1 XPO1 P3H1 MAGED1 MCM3 ZCCHC24 PDXK GSDMD TACC3 P3H4 HNRNPD ZSCAN29 CENPM CBX2 BMP4 BCAR1 TBCD PDZD2 MVP ARHGEF40
RNF34 CENPF PDCD7 NF2 CYREN HERC2 TMSB4X MRPL30 MCM6 AURKA TAF7 TNRC18 TRIM56 MOGS PGRMC2 CCDC102A RRM2 SPSB2 NDN MFAP1 SPPL2A BRAT1 SERPINB6 UBE2J2 MAGED4B
MICALL1 PDLIM1 POLA2 TMEM177 TLN1 PARK7 PSRC1 MELK GGA3 ST3GAL2 FRMD8 ARHGEF39 LAMA5 NUP62 SACK1H MKI67 UQCC3 FES TTF2 COL16A1 ZCCHC17 FEN1 CCDC9B RNASE12 PARP2
BIRC5 CDKN2C FOXS1 DOK1 NCAPD2 ZNHIT1 CNPY4 MAGEF1 YWHAH COL1A1 MRPS7 ANXA6 DSN1 PACSIN3 CISD3 PIF1 GTPBP3 SPG7 DGCR8 SUV39H1 ORAI2 KNOP1 GNB1L AFG3L2 KANK2
SNRPN LPCAT1 GPC1 NEDD8 IRS1 NADK2 TPM1 LAMTOR4 LRPAP1 FTSJ3 AHNAK2 DUS2 KLC1 MRPS18B PINK1 TUBB4B CSTF2T TRIP6 GSTM4 NTHL1 SDR39U1 SLC33A2 FBXO9 LOXL4 PIGW
EDN2 NDUFS2 TFDP1 ZNF404 CALM2 LRRC14 GSN FADS2 YDJC DNMT1 SNRNP25 MED6 INTS5 PPP1R26 SMARCA4 PRKDC NT5DC2 MESD WNT6 CCS FAM120B IGF1R POLR3H PPP1R9B IRGQ
PAF1 FAM50A MRPS11 NAA40 NAGK UACA AP2S1 TRIM47 RNPEP KCNJ3 FAM114A1 ESPL1 MRM2 PEF1 SREBF1 ZFYVE26 COA3 TNNT2 ZBED8L INTS1 ACOD1 LAYN MEA1 ATOX1 LRRC47
JPT2 POLE FDXR GID8 TRMU SAFB FJX1 GLI2 HDLBP BABAM2 RBM10 ANAPC7 HAUS8 GNA12 MAPK12 CCM2 SDF2L1 FAM193B LACTB ARF5 SACK1D FOXP1 RTL8C PWWP3A ANKRD11
C1orf198 LAPTM4B SPACA6 BMS1 RRP36 SERTAD4 POLR1A LCMT1 TRIM27 TUBB6 SAC3D1 N4BP1 SMG9 FAAP20 DNAJC8 NAP1L4 MICOS10 PPIE XRCC6 PRPF8 SHCBP1 ABHD15 NIT1 PYM1 CLPTM1L
EHBP1L1 KNSTRN REXO2 KIF4A DCTN2 VPS28 SDHAF2 RPAP1 MSRB1 IDH2 RIPOR1 MGME1 RMND5B SS18 A1BG SDC3 NOTCH3 CTDSPL EIF4EBP2 HENMT1 SSH3 WFS1 LMBR1 AP4M1 LARP6
ARPIN-AP3S2 COX8A SIVA1 USP5 MOCS3 ANAPC5 SLC12A7 RAB24 ADAR CCDC137 XPC CPA4 PURB SERPINH1 EXOC3 AHNAK SLC22A17 PLCXD1 ALOX5 SMAD6 ITGAE CCT7 ANP32A MPHOSPH6 NR2F6
WNT11 FANCA ARL2 GRIPAP1 BRD3OS FAM20C TEDC2 HNRNPA2B1 PPDPF GPRIN1 CXCL14 TCEAL2 SNRPA HMGCL VARS2 MED24 AP5B1 MXD3 CASTOR1 COMMD4 TAF11 RNF187 RAP2B CCND1 PNPLA6
PRAG1 NDUFA8 PPM1F CHD4 MAP7D1 SYNPO VANGL1 THAP7 KEAP1 FIS1 SUN2 VPS72 RABAC1 PBK DPEP3 PNMA1 RECQL4 DLGAP5 WASHC5 AAK1 TCF19 THOP1 HYLS1 GINS2 DYNC1H1
IWS1 ZFHX4 HUWE1 RPS28 TSPAN31 JTB KPNB1 PSPH IMPA2 RAB34 CSE1L P3H3 WBP1L TTC23 TIPE1 PJA1 RTL10 DPYSL3 RAD9A EHD2 BUB1B ARID1A WDR82 RTCB KTN1
TMEM37 MUSK TIMMDC1 PLCD1 SMAD3 APOBEC3B TECPR1 ZNF395 ASL ZBED4 DPP3 PPIL2 DDB2 CCDC167 RTF2 SMIM12 DNPH1 ZC3H11A BIN3 KDM1A TLNRD1 CHAF1A LSM10 APLP1 PLEKHG2
KCTD20 TOP2A BRICD5 DHRS4 HDGFL2 DTX2 LAGE3 RAB11FIP4 LFNG QSER1 EEF1A2 SRMS CHAC1 PFDN1 TMEM203 ARMC7 PPP1R13L TBC1D2B CUEDC1 SIX5 TMEM250 THEM6 EXOSC6 IMPDH1 EZHIP
NREP BAZ1B EFR3A USP22 RASSF7 RCCD1 CKAP5 CANT1 SLC38A10 IGSF9 USP9X RING1 HSDL1 UBE2C GAS2L1 CKAP2L TCEA2 NDUFB10 TACO1 PRKD2 KRT75 MN1 MRFAP1L1 TNS3 NUDT19
MOV10 STK11 RSAD1 CPSF1 PRPF4 ABLIM1 RNF216 INTS4 PRDX1 NONO TMEM132A CYBC1 PPP1R16A CDCA5 AKR7A2 SPECC1L CDC25C STAT2 SLC25A29 C19orf81 LRP10 CCNL2 B3GAT3 TUG1 IQCC
TIAM2 NUDT16L1 TRPC4AP MICU1 NRDC PIKFYVE PPID POLR3K STARD7 CENPA RASA4B KLC4 IFT38 ERI3 ITPKA HSPB1 DYSF PGM1 CDK4 CROCC ANAPC15 EID2B CAPNS1 CLTA LRRN1
UQCR11 UCP2 NFIB MSTO1 NAGLU ASF1B RUVBL1 SKA1 JMJD7-PLA2G4B AP1M2 DCP1B POP5 UNC45A MYL6 HNRNPA3 BOK CHMP4B CNOT11 ANKRD52 SUMO2 INTS14 MIEN1 MED25 CHST12 TMEM9
MFAP2 SYNGR1 TANK ERBB2 CAMK1 NOL12 VRK3 MYH10 ZBTB42 RPS14 UBE2V2 S100PBP HDAC11 TNRC6B NMT2 ARVCF NDUFB7 AKIP1 PMEPA1 TMUB2 FANCF SEPHS1 TTI1 ASPHD2 TELO2
CRK TIMELESS CSDC2 MRFAP1 ATG4B ARFGEF2 VPS33B ZFYVE19 SALL2 PRPF31 MIA3 CALB2 FASN TRIOBP REPIN1 CLSPN LYSMD4 SUPT16H ROGDI ZNF346 BPTF RPUSD2 OBSL1 AKR1B1 ABCF3
NCOA1 TIGD5 RANGAP1 COMMD7 DDX17 TBC1D1 HOXA7 HMX2 PSMB5 CPT2 LINC02762 MAPKAP1 MTG1 CD81 SSC4D TEDC1 PRR11 RNF26 STMN1 CYTH1 CCDC71 DTNBP1 SLC35E2B C20orf96 KCTD2
ARHGEF10L CHRAC1 FHOD1 WDR24 DIDO1 VPS39 MAP3K4 LOXL1 FBXO42 CREB1 DTD1 TUBD1 ATMIN MFN1 ZDHHC12 ATN1 FAM171A1 TRIP10 E4F1 ACAA2 NES RIPK1 PXMP4 PLCE1 GPT2
TBC1D24 UBA1 JKAMP TUBG1 EP400 MKS1 EME1 CCDC85C LMNB2 POLR2B SIRT3 DENND5A NAT9 HECTD4 SUGP2 LUZP1 VAC14 IRF3 PUS1 DYNLRB1 MMP24 HSD17B4 DAG1 GAS6 KIAA0232
CSK GINS1 PMPCA PTOV1 ADD1 SF3B3 UMPS TTC1 TAFA5 MYO9B UBL4A TAF15 IL31RA PCSK1N PPP4R1 TPCN2 ANAPC16 NAT14 PCLO UBTF PLXNB1 PPFIA1 MAP4K4 MLH3 JPH3
LLPH MRPS14 ING5 NLRX1 ZFHX3 EMILIN2 CCDC152 DDX54 SKA2 HTATSF1 EXO5 ARFRP1 AFDN SCRIB TNFRSF1A SEMA3B WDR73 LDLRAP1 GNPTAB RAB15 KCNIP3 RBFA MAB21L4 C2orf68 NCKIPSD
SLBP GLS2 COQ9 PET117 ZNF791 SOX12 HIF1AN STX16 YWHAG MAP1B NUDT18 ROCK2 CTSH WDR46 ADNP SHISA5 FLYWCH1 CEP250 MCM7 LHPP POC1A PITPNM3 STX2 SLC25A15 ETAA1
MAGED2 CCHCR1 ZNF749 MACF1 ACTR5 FAAP24 BLOC1S6 KHK ALKBH4 FBXW2 GPX8 ALDH16A1 ZMYND8 PARP1 SNX21 SRSF5 GTF3C4 SFI1 MMACHC TXNDC11 GOLGA3 NUDT2 TRRAP EPDR1 YPEL1
UQCC1 CDC123 ADGRD1 CSTF1 ELOVL6 SSNA1 ANKRD40 KRIT1 MPG DBT ITPA PACSIN2 CYB561 SNUPN NPLOC4 MORF4L2 MRPS34 CRELD2 TSEN54 TBC1D20 PITPNA KRT8 APEX2 TRO MBOAT7
HMGB3 SYTL1 RUFY1 RAB8A HSD17B7 TPGS1 ING4 LBHD1 CDC6 ARHGAP11A MAN1B1 AP1G1 IFT22 SMARCB1 LZTS2 DYNLT1 B4GALT5 GPC2 TMEM53 CBY1 TBC1D13 TRIP13 TMEM271 POLD1 MIMS2
SNX17 ESYT1 CDAN1 SNX7 SMC5 KHNYN LUC7L3 YJEFN3 RAB31 ANAPC11 PAQR4 HSPBP1 PCYT2 OPLAH NSD2 ZNF827 MED12 SRD5A1 KRI1 MRGBP ATAD5 RBM5 SNRNP200 METRN INAFM2
MTHFD2L RRP7A GRAMD4 TSR3 ACAD9 ZDHHC4 BCAT2 CCNF PITPNM1 PEX11B RMI2 EIF4EBP1 TUBGCP2 ARHGAP35 PHF23 LRRC57 CHMP6 SPATA33 SCRN2 SCX TBC1D2 SPTB NOL3 RHOQ CDK5RAP1
ZSCAN32 VPS33A LRRN2 SUOX SLC66A2 MYEOV RIOX1 NCOA5 ATRIP DPY19L1 ZNF276 LSM14A ANP32E PDE4A AP1S1 DNASE1L2 SMC1A NEDD4 CSTF3 TNNT1 ATXN7L3B SLPI MTOR SLC30A9 SRSF1
SSH1 ACO1 MIEF2 MAGEA8 TSPAN17 TRAPPC3 ANXA8L1 KIF18B DCUN1D2 CLDN15 NUCKS1 TYK2 HR KCTD15 ZNF580 CNDP2 LOC112694756 FXYD6-FXYD2 ADORA1 ABCD4 STK39 PSMD1 WDR18 NINL TP53INP1

Gene set: BB-87-SF89_0.1uM
Dose=0.1uM, Sepantronium, BIRC5 gene inhibitor targeting BIRC5 (Novartis, 10126189)
Link: https://pubchem.ncbi.nlm.nih.gov/compound/10126189
